FUT4
Homo sapiens, Harmonizome dataset CM4AI KOLF21J CRISPRi Gene Perturbation Atlas

fucosyltransferase 4 (alpha (1,3) fucosyltransferase, myeloid-specific). The product of this gene transfers fucose to N-acetyllactosamine polysaccharides to generate fucosylated carbohydrate structures. It catalyzes the synthesis of the non-sialylated antigen, Lewis x (CD15). [provided by RefSeq, Jan 2009] (NCBI Entrez Gene Database, 2526)

Set type: gene perturbation
Association: gene-gene perturbation associations by differential expression of gene A following perturbation of gene B
Measurement: gene expression by RNA-seq

Increased expression (225):
NTRK1, PDIA2, OR1A1, EPPIN, ATXN7L2, PCDHGB3, SIRPB2, ADTRP, GSTM3, SKOR1, OR2AG1, FABP1, TMEM176A, TMEM212, LAPTM5, STAM2, CDH5, CHRND, CHRNG, SIGLECL1, GNLY, SPAM1, TMEM176B, APOA2, ASB17,
DIO1, TAS2R19, ACOT12, KLLN, RPEL1, CHRNA10, EMCN, SGCG, FGF3, BTBD16, SPINK14, CLEC5A, CCL3L3, NUGGC, MTERF2, TGFB3, SLC39A4, PTGFR, BSX, PTGER4, GLRA3, PSCA, ST8SIA4, CES1, FAM90A24,
ERVW-1, HAO2, GBP6, KRT80, CYP2C9, LMNTD1, TMPRSS4, WDR64, ASB9, BDKRB2, H2BC1, STYXL2, CIMIP2B, SPATA31F1, CIMIP7, PNMA6F, DAAM2-AS1, H4C12, LHFPL7, CIBAR2, H2AC1, MYOCOS, DOK7, SPATA25, CACNA1S,
OR2AT4, CD79A, NXPE2, NXPE1, DMP1, RHOXF2, IL36G, PRKAG3, OR2A25, ESR1, CFAP45, HTR3E, LAMA4, GATA3, SHC4, PGLYRP2, CCR8, SPDYC, PIWIL3, GLP2R, C1QL4, KLF17, CLPS, TNR, CYP2C18,
SPATA31A1, ZNF624, GOLGA6A, MAB21L1, PCDHGA4, TAT, COMP, CEBPE, EXTL1, EDN3, BMX, MBOAT4, CCDC57, PCDHGB4, PCDHGB1, FNDC8, CCL27, RGS11, OXGR1, PPP1R14C, PLA1A, AKR7A3, PSG8, CYP2D6, LY6G6D,
FAIM2, GPR142, LMX1B, SLC36A2, OR52N5, CTRB1, CA5A, PLAC8, FBXO47, SLC31A2, TEX11, SST, IGF2, EPHA5, TPPP3, SCNN1D, TP63, EIF4E1B, LYZL1, ACAD11, ANKRD2, CLNK, VPS9D1, WFDC10A, LAMP5,
TRPM8, CD8B, FOXP3, PTPN7, CYP3A43, SDSL, GSDMA, OXER1, ACKR2, VPREB3, TBC1D28, AMPD1, HSPB9, HTR4, CARD9, ANKRD33, VTCN1, SUN3, POPDC2, COPE, TSPAN12, RPL7, TMEM272, MFAP2, PABPC4,
NFATC4, F2RL2, BPTF, PLAC1, DUSP13B, SEPHS2, PHIP, TMEM132B, GRIN3B, CDK14, NHLRC1, MAP2K6, RELN, GPRASP3, SRP14, RABGEF1, NPIPB7, TSNARE1, TTC17, RESF1, KATNAL1, CDK13, KIF4A, SLC24A3, ZNF85,
SMUG1, FXYD6, EIF4E3, ZNG1B, NUP107, SAFB, ASPHD2, DENND4B, CLOCK, RPS17, TPTE2, SOAT1, SIAE, TBC1D5, FUZ, RORA, PAN3, FBXL18, CLDND1, DNAJC2, PPP3CB, INPP5J, ZBTB37, CFAP92, RHOJ

Decreased expression (125):
SPHK1 FCRL5 CCNJ NTSR1 FSD2 HSPB2 SULT2B1 RSPO2 COL8A1 MEI1 DQX1 CEP85 FAM90A1 NUTM2G DLK1 NPY BRICD5 RNASEL C1orf167 TTLL6 SUCO FAM229A NPIPB9 GUCY2F THOC1
HCRTR2 CYP4Z1 ERO1B PAX5 DAP NYAP1 ZNF468 IDI2 LTBP2 IFIT2 ADAP1 INSL6 SPATA18 GPRC6A CCNA2 ZBTB7B POMC NTMT2 COLEC10 STRIP1 GAL FGL2 SMIM41 FAM24B AADAT
SFRP1 HLA-DOB LRRTM2 ITGA11 EPHA3 CIROZ LIME1 PBX4 METRN AXIN2 LRP1 FKBP1A CCDC63 ZNF688 NUDCD2 WFDC3 MAGEF1 SERGEF ZNF224 LRRC59 PCBP1 MLXIP PDLIM5 PRIMPOL CRYBG3
EPHA7 PPP1R42 KCTD5 ANAPC2 TMEM31 TMEM269 SLC23A2 ARHGEF18 RPRML PSRC1 NMD3 TMEFF1 RASGRP3 ZNF25 C4orf51 ANKRD44 MIXL1 GSTM2 ST6GALNAC6 LAPTM4B NCSTN CPEB2 MT1M OPLAH CEBPD
ZBTB45 MX1 KCNH4 ALX3 PDE2A PPP1R17 AKAP5 GLRX3 RPUSD3 PHF20L1 PIK3R3 NAXE LSM10 PHAF1 RHNO1 SLC25A39 KLHL24 CDK1 DTX2 CDT1 SPC25 CBS UBL4A ITPKB SAFB2
